# Dyphylline-3855 mg/kg in CMC-Rat-Heart-1d

Organism: Rattus norvegicus
Source: Enrichr library DrugMatrix
Set type: genes differentially expressed in rat or human cells and tissues after a compound
Resource: https://ntp.niehs.nih.gov/drugmatrix/

Up-regulated or higher (318):
Abcb6, Acaa2, Acadl, Acadvl, Acta1, Acta2, Actn2, Acy1, Agrn, Akr1a1, Akr1b1, Akt1, Alas1, Alkbh3, Alpk3, Anapc2, Ankmy2, Ankrd9, Aqp7, Arap1, Arhgap21, Arhgdib, Armc10, Asb8, Atf3,
Atp1b1, Atp5f1d, Atp5mc3, Atp5mf, Bckdhb, Bhlhe41, Bola1, Bpnt1, Brox, Bsg, Btg2, C1qa, C1qc, Capg, Carhsp1, Cavin2, Cavin3, Ccdc141, Ccdc80, Ccl6, Ccng1, Cd74, Cdh13, Cdip1, Cdipt,
Cdv3l1, Cfl1, Chkb, Cidea, Cisd3, Clic2, Clpp, Clybl, Cog2, Col6a1, Cope, Cops4, Cops6, Copz2, Coq10a, Coq3, Coq7, Cox14, Cox18, Cox6a2, Cpd, Crat, Cryab, Csrp3, Cuta,
Cxcl9, Cyb5b, Dcxr, Ddit4l, Depp1, Dhrs11, Dhrs7c, Diaph1, Dis3l, Dnajc15, Dnpep, Doc2g, Dsp, Dus1l, Dusp11, Dync1li2, Eef2, Ehd2, Eif2s1, Eif4a1, Emc10, Enc1, Ephx2, Eva1b, Exosc4,
Fahd2a, Fam76a, Fam89b, Fam98a, Fbxw5, Fgf9, Flna, Fos, Furin, Gabarap, Gadd45gip1, Gbe1, Gpc1, Gpihbp1, Gpx3, Gstp1, H1f0, Hadh, Hcfc1r1, Herpud1, Hhatl, Hip1, Hmg20b, Hnrnpm, Hrc,
Hspa8, Hspb6, Icam2, Idh3g, Ier2, Igfbp5, Inha, Isyna1, Itga7, Itgb1bp2, Itpa, Kctd1, Kdelr1, Klc1, Klc4, Klf4, Klf9, Kmt5c, Lamp1, Laptm4b, Ldb3, Ldhb, Lgals1, Lgals3, Lgals3bp,
Lmod2, LOC100125365, LOC682217, Lsp1, Ltap1, Luc7l2, Macrod1, Man1c1, Man2c1, Map1a, Mbd3, Mcrip2, Med1, Med25, Mif, Mlip, Mlycd, Mmp14, Mmp15, Mrfap1, Mrpl16, Mrpl28, Mrpl30, Mrpl43, Mrps23,
Mrps25, Mrps33, Mrps9, Msrb1, Mtarc2, Myh9, Naxe, Ncoa1, Ndufa10l1, Ndufa3, Ndufb10, Ndufb8, Ndufs7, Nedd8, Nomo1, Notch2, Npc2, Ntmt1, Obscn, Ola1, Ostf1, Pdlim3, Pdp1, Pdrg1, Pfdn1,
Pgp, Phlda3, Phldb1, Phospho1, Phpt1, Phyhip, Pitpnb, Pkp2, Plaat3, Plcg1, Plec, Plin3, Plpp7, Pmpca, Ppa1, Ppp1ca, Prph, Psmb10, Psmb3, Psmb4, Psmb7, Psmc4, Psmd12, Psmd2, Psmd4,
Psme1, Ptp4a3, Pyroxd2, Rab11fip5, Rack1, Ramp2, Rangrf, Retsat, Rex1bd, Rexo2, RGD1561181, Rnaset2, Rnpep, Rpl10a, Rpl12, Rpl29, Rpl32, Rpl39, Rpl6, Rps10, Rps15, Rps17, Rps19, Rps3a, Rps6,
RT1-DMb, S100a13, S100a16, S100a4, Sae1, Samm50, Selenbp1, Selenow, Serf2, Sgta, Sh3bgr, Shank3, Slc25a30, Slc48a1, Slc4a3, Slc6a8, Smpd1, Smtn, Sparc, Srgn, St3gal6, Stmn1, Swi5, Tagln2, Tarbp2,
Tcp1, Tfam, Tie1, Timm13, Tle5, Tln1, Tmed9, Tmem134, Tmem14c, Tmem223, Tmem256, Tmem38a, Tmem41a, Tmem50a, Tmem50b, Tmem82, Tnip1, Tnni3, Tob2, Trak1, Trappc2l, Trim35, Trim72, Tspan12, Ttc1,
Ttc19, Tuba1b, Tubb5, Tyrobp, Uap1l1, Ucp2, Unc119, Uqcc2, Urod, Use1, Usp14, Usp2, Vamp5, Vim, Vps29, Wipf1, Xirp1, Zfp219

Down-regulated or lower (281):
Acads, Acot13, Acox1, Acsl1, Adora3, Auh, Ak3, Alas2, Anp32e, Ap2m1, Araf, Arf4, Arid2, Arl8b, Asic3, Atad1, Atp5f1a, Atp5f1c, Atp5mc1, Atp5pb, Baiap2, Bcap31, Btbd1, Bzw1, Bzw2,
C17h6orf62-ps1, C1qb, C1qbp, Calm2, Casq2, Cav1, Cavin1, Ccdc47, Ccn2, Ccni, Cd36, Cd48, Cdc42, Cdc50a, Chchd3, Chpt1, Chst10, Ciao2b, Cisd1, Ckm, Clns1a, Cltc, Coa5, Col1a1, Col4a5,
Copa, Cops9, Cox5a, Cox7b, Cox8b, Cpeb4, Cpt1b, Cs, Cul3, Cxxc5, Cycs, Dcn, Dlat, Dnaja2, Dock9, Dstn, Dusp7, Dynll1, Ece1, Echs1, Egln1, Egln3, Eln, Esd, Fbxo9,
Fbxw11, Fech, Fermt2, Fhl2, Fyttd1, G0s2, Gadd45a, Gdi2, Gfm1, Git1, Gja1, Gnb1, Golga4, Golga7, Gyg1, Hacd1, Hadhb, Hfe, Hibadh, Hipk1, Hmga2, Hmgb1, Hnrnpk, Hp1bp3, Hprt1,
Hsbp1, Hspa5, Ibsp, Id3, Idh3a, Inpp5a, Irf2bpl, Itgb1, Ivns1abp, Jtb, Kank1, Kansl2, Kiaa1191, Klhl7, Krcc1, Lamp2, Lamtor3, Ldaf1, Ldha, Lhfpl6, LOC100910558, LOC120102456, LOC685548, LOC690109, Lsm14a,
Ltbp4, Lum, Mag, Manf, Map2k5, Mfn1, Mgat3, Mgp, Mims1, Mpc1, Mpst, Mrpl3, Mrpl41, Mrps35, Mrps5, Mtch2, Mtm1, Mtmr2, Mtus1, Mtx2, Mybpc3, Myl3, Nap1l4, Napa, Ncaph2,
Ndfip1, Ndufa5, Ndufaf3, Ndufb11, Ndufb5, Ndufs2, Nek7, Nlgn2, Nnt, Npm1, Nptn, Nptxr, Nudt4, Osgep, P4hb, Pabir1, Pacc1, Pacsin2, Palm2akap2, Pcbp1, Pcmtd2, Pcolce, Pcsk6, Pde4dip, Pdlim1,
Pecr, Penk, Perp, Pgam1, Pip5k1c, Plekhb2, Pln, Pnpla2, Pnrc1, Pnrc2, Pola2, Pole4, Popdc2, Ppfibp1, Ppif, Ppm1b, Ppp1cb, Ppp1cc, Ppp1r3c, Ppp2ca, Ppp2r1b, Prps1, Psma1, Psmc2, Ptpn11,
Qki, Rab11b, Rab21, Rab28, Rab5if, Ranbp9, Rbbp7, Rbm39, Rbp1, Rcan2, Retreg1, Rheb, Rhoa, Rhot1, Rnase4, Rnf5, Rps8, Rpsa, Rraga, Sat2, Sdcbp, Sdhb, Sdhd, Selenof, Selenop,
Sert1, Sft2d1, Slain2, Slc25a3, Slc25a4, Slc2a4, Slc30a9, Slc35f5, Slc38a2, Smad5, Snw1, Snx3, Sod1, Sod2, Sorbs1, Sorbs2, Sox18, Srsf5, Stard7, Sypl1, Tacr1, Tcea3, Tceal8, Tcp11l2, Tfrc,
Thada, Timm21, Timm23, Tjp1, Tmbim6, Tmed2, Tmem126a, Tmod1, Tnni3k, Tpm1, Tpm4, Tpt1, Tsc22d1, Tspan3, Tubb4b, Ube2b, Ubl3, Ugp2, Uqcrc2, Uqcrh, Usp28, Vdac2, Vdac3, Vegfa, Vegfb,
Vps51, Wls, Ybx1, Ybx3, Ywhah, Zfp36l1
